Organism: Homo sapiens
Source: Enrichr library LINCS L1000 Chem Pert Consensus Sigs
Set type: genes differentially expressed after treatment with a drug or compound
Resource: https://maayanlab.cloud/sigcom-lincs/#/Download

Up-regulated or higher (247):
AADAC, ABHD6, ADA, ADGRG2, ADGRG6, ADH1B, AGT, AHNAK2, AIM2, AKR1B10, AKR1C1, AKR1C2, AKR1C3, ALB, ALDH1A1, ALDH3A1, ALDH3B2, ALDOB, ALG8, ALOX5, ANXA1, APOA1, APOB, APOBEC3A, APOC3,
APOL1, APOL3, AQP1, ARG1, ARHGAP29, ARHGDIB, ATP10D, AXL, AZGP1, BAALC, BBOX1, BCHE, BEX1, BHMT2, C1S, CA12, CALML5, CAP2, CASP1, CASP10, CCDC86, CCK, CCL4, CD1E, CD38,
CD40, CDK1, CDO1, CFB, CHI3L2, CHRDL1, CIDEC, CKAP4, CLEC2B, CLGN, CLU, CNN3, COL4A6, COMMD8, COPS7A, CPS1, CPVL, CRCT1, CRYM, CYB5A, CYP26B1, CYP3A5, DAPK1, DCLK1, DKK1,
DNAJA3, DNTT, EAF2, EIF5B, F5, FCER1A, FERMT2, FGA, FGB, FGFR3, FLG, FLOT1, FMO5, FRZB, FUT8, GALNT14, GATM, GBP1, GBP2, GJA1, GLDC, GLUD1, GNG11, GPR88, GPX3,
GRIA2, GRK5, GRWD1, GSAP, GSTA1, HERC5, HLA-DPB1, HLA-DRB1, HLF, HNMT, HOXC6, HP, HPGD, HPSE, HSPA2, ID4, IDE, IFI27, IFI35, IFIT5, IFITM3, IFRD2, IGFBP1, INA, JAK1,
KANK1, KDM5D, KLK5, KRAS, KRT15, KRT2, KRT5, KRT81, KYNU, LCE2B, LDAH, LEPROT, LMO3, LTF, MAFB, MCUB, MFNG, MGAM, MT1M, MXRA5, MYRF, NAT1, NCAM1, NEDD4, NOVA1,
NPTX2, NR0B1, NSG1, NTS, NUDT11, PAK1, PAX5, PBX1, PCK1, PDZK1, PLAC8, PLBD1, PLP1, PLPPR1, PON3, PPBP, PPIF, PPP1R3C, PREB, PRKACB, PRKCB, PSCA, PTGER3, PTPRD, PTX3,
PXDC1, PXMP2, QKI, RAB13, RBP4, RCAN1, REG3A, RGS2, RHOB, RIMS3, ROBO1, RTN1, S100A7, S100A8, S100A9, S100P, SCEL, SCN3A, SCRG1, SELENOP, SERPINA3, SERPINA5, SERPINB2, SERPINB5, SERPINB9,
SH3GL2, SKAP2, SLC16A1, SLC16A4, SLC17A3, SLC2A2, SLC2A5, SLC38A1, SLC47A1, SNAP25, SORBS1, SPART, SPOCK1, SRC, SRSF7, STEAP1, STK32B, SUB1, SULT1C2, SUSD5, SYT1, TBC1D9, TCEAL2, TDO2, TEX10,
TF, TFPI, TGFBR3, TIMM17B, TIMP4, TM4SF1, TM4SF4, TMEM100, TNFAIP6, TNFRSF1A, TNFSF10, TUBB2A, TXNDC9, UAP1, UCHL1, UGT2B28, VCAM1, WASHC4, ZEB1, ZHX2, ZIC1, ZSCAN18

Down-regulated or lower (244):
ACBD3, ACTA2, ADAM9, ADAMTS1, ADO, AK1, ALOX5AP, AMPD3, ANKS1A, AOC1, APOBEC3B, AREG, ARHGEF40, ARL4A, ARL6IP5, ARPC1B, ASPN, ASS1, ATP8B1, ATXN1, AVL9, BIK, BIRC3, BPIFA1, C2CD5,
CCL17, CCNB1, CCR7, CD3D, CDH1, CDH11, CEACAM5, CEACAM7, CHST1, CLDN3, CLDN7, CLDN8, CLEC11A, CLIC5, CLN5, COL10A1, CRABP1, CXCL8, CYP4B1, CYP51A1, DDIT4, DENND1B, DEPTOR, DHCR24, DNASE1L1,
DSP, ECM1, ECPAS, EEF1D, EFNB2, EGR1, EGR2, EHF, EIF2S3, EPB41L4B, EPCAM, EPHX1, ESRP1, ETHE1, EXPH5, EYA2, FAM50A, FBP1, FGF1, FLNA, FOLR1, FST, FTH1, FXYD3, FZD5,
GALNT12, GALNT3, GALNT7, GAS6, GDE1, GGCT, GOLGA8A, GOLM1, GPI, GREM1, GULP1, HBEGF, HERPUD1, HGF, HIRA, HMG20B, HMGB3, IDS, IGBP1, IGF2BP3, IGFBP2, IGFBP3, IL2RG, INHBA, IRS2,
ISLR, JCHAIN, KCNQ1, KRT18, LEF1, LEFTY1, LGALS1, LIF, LIMCH1, LPCAT1, LPXN, LSM5, LSR, LTBP2, LUM, LY75, MAB21L2, MAF, MAGEA3, MAGEA6, MAMLD1, MAPK13, MCL1, MEIS1, MFSD12,
MICAL1, MID1IP1, MITF, MMP9, MOXD1, MS4A12, MSLN, MSMO1, MXI1, MYB, MYH11, MYLIP, MYO1D, NCALD, NDP, NDRG1, NETO2, NMRK1, NPIPB3, NR2F1, NR4A2, NR4A3, NRP1, NSDHL, NT5E,
NUPR1, OXA1L, P4HTM, PALLD, PBX3, PCNA, PDAP1, PDIA3, PHLDA1, PHLDA2, PKM, PKP2, PLAUR, PLCB4, POSTN, PPP1R13B, PRDX2, PROM1, PRPS2, PTDSS1, PTGS2, PYCARD, RAB11FIP1, RAD23B, REPIN1,
RET, RFTN1, RGCC, RGS1, RNF125, RPS6KA2, RRAGD, RRP12, RSL1D1, RTN2, SARAF, SATB2, SCD, SCNN1A, SEMA3C, SERINC5, SERPINE2, SFRP4, SGK1, SH2B3, SH3YL1, SHB, SHROOM2, SLC16A6, SLC20A1,
SLC25A6, SLC2A3, SLC31A2, SLC34A2, SLC39A4, SPATS2L, SPINT1, SPINT2, SQSTM1, ST14, ST6GALNAC2, STAR, SUCLG2, TACSTD2, TAGLN, TBC1D4, TBX2, TCIM, TCTA, TENT5A, TFF3, TFRC, TKT, TMT1A, TNNC1,
TNNT1, TOMM20, TRAPPC3, TSPAN1, UBE2E3, UQCRB, UTP14A, VDAC1, VDAC2, VDR, VEGFA, WFDC1, WFDC2, XPO7, ZCCHC2, ZMAT3, ZNF217, ZNF652, ZNF83

Set: DFCI-LW11
